OR5W2 knockdown 96h A375
Homo sapiens, Enrichr library L1000 Kinase and GPCR Perturbations

Set type: genes differentially expressed after knockdown, knockout, mutation or overexpression of the named gene
Resource: https://clue.io/

Up-regulated or higher (300):
SGCA, KCNJ13, CUL4A, PDE1B, SPA17, CARD9, DIAPH2-AS1, TRPM8, PRDM12, ATPAF2, ZNF287, TTC39A, AANAT, DOCK3, HOXA3, ZFP36, RAB40A, TCF20, WSCD2, HEYL, NRDE2, FAM120C, CHRNA6, ZMYM6, SLC34A1,
MORC2, DEF8, MGAT5, CIAO3, GRIK4, CLEC4A, DTNA, GNAI1, OXCT2, PVT1, SMNDC1, GPR3, EPHB1, CCL27, KIF11, LOC100294145, CFAP69, ARRB1, GPR161, ATP9B, NECAB3, MSH4, DHX15, C8G, LINC01963,
ZNF669, SCN8A, ZNF460, NBR2, MACROH2A2, PCDHGA3, CMA1, LARP7, ZNF440, PPP1R37, YLPM1, SYK, PLA2G10, IBA57, PMFBP1, CDKAL1, PPP4R4, SLC28A3, CHAD, CTAGE1, URB1, CUEDC2, ZNF768, PIERCE1, LPP,
IVD, EPB41L3, KNL1, LOC441204, H2AC15, LOC100129648, CEACAM4, MGC2889, CDH22, TCTN1, SLC25A24, PDE5A, CYB5R1, UTY, TPPP3, PKD2L2, SEPTIN11, TBL1Y, KCNC1, MYL4, DUS2, EDC3, HNF4A, EIF1, CCT8L2,
ATP1B4, COQ4, ABL2, COL19A1, YIPF3, KRT33B, RAPGEF1, LILRB2, FEM1B, MAPK8IP3, HOXD9, OR3A1, ADAM22, KLRA1P, CADM3, EMX1, CHD4, ZNF467, DCAF13, NOL10, TSC22D4, MTSS2, LOC100506571, LOC100287590, DMPK,
NUP188, CAMK1, TTYH1, RPS2, RPL39, KCNQ4, LENEP, KCNN1, RAD52, MAGI2, CALML3, ADAT1, ZNF112, HAUS3, KCNJ14, MYH3, USP34, SSX5, DDX3Y, BAP1, PROP1, ELK4, B3GALT5, RBPJL, GAS8-AS1,
APEX1, RAP1GAP, DMC1, PARP6, GNAT2, SLC12A4, CREB5, SHC3, WWOX, NLGN4Y, ACKR2, SETBP1, CFAP46, ZNF771, CREB3L1, CD37, MTMR8, MMP27, GDNF, SLC9A3, MXD3, SCAND2P, CHRD, MYL5, IL24,
CES3, FZD9, HEATR1, MTCL2, SLC35C1, FAM13C, HBEGF, ERBB4, HCG9, PLCB1, CPSF4, OSGEP, PCDHGA11, SIK2, FAT2, IGF2R, IQSEC3, AFDN, ACTL7A, CREBBP, CTIF, SIX6, EIF2S1, SMO, KRT12,
RGS12, IL15, PAOX, ADARB2, LRP2BP, SLC18A3, LZTS3, RS1, DNAI1, ELAC2, KRT31, SEL1L, RPLP2, JRK, PFDN6, MKRN3, PATJ, FGF22, CACNA1E, CKAP4, SPIDR, PRKCQ, FAM204A, FCAR, RANBP17,
ZSCAN2, MIR600HG, ARHGEF40, KIAA0087, TREH, SLC23A2, IFT54, LILRA2, CA10, RPL35A, CDH8, MON1B, HES2, SLC9A7, OGT, TCOF1, SOX5, ARHGAP32, ANKS1B, TNXB, RPS6KA2, HCG4B, NR5A1, CSK, LCOR,
LOC646934, EXTL1, SLC35A3, SIAH1, ZBTB35, ST3GAL1, GRIA3, NF1, ANKZF1, DLGAP1, CHEK1, ACAP2, DBF4B, RAD1, ZNF280B, RFX1, NEK11, FBXL8, ATP2B3, DUSP22, PPIL6, DCAF1, ZNF205-AS1, ZNF235, ZNF484,
ADAM10, H4C7, CHRNB4, INHA, EPCAM, NOP14, PGK2, GRIN1, HERC4, GPR68, DIS3, COLGALT2, MANEA, LOC100287483, FZD10, TMBIM4, FLJ20712, LRIG2, GFER, FOXE3, DUSP12, GEMIN7, GPER1, PQBP1, RUNX1

Down-regulated or lower (300):
PIGV CHMP1A CIDEC RAB35 SEM1 PNPLA2 HAUS5 UBE3B HSPA8 PIK3C2G SAP18 DCP1A CFAP70 ISCA1 SCTR RPA2 WIF1 PPP2R5B TRH MVK HIF1AN TCN2 SLC22A14 ARSL RPS18
SLC10A1 SLC43A1 AAAS SNRNP40 IL2RA PASK LINC01558 SGPL1 CST8 ALG5 RFC2 THRA DIAPH1 TBX10 MLYCD AGO3 ALKBH1 MADD ACTR6 PTCH2 EGFL7 UPK2 TBC1D10B TARBP1 GRWD1
STOML1 ARPP21 SRR LOC730227 SMG5 TRIM48 MYCT1 CCDC28A FAXDC2 MAP3K10 COG4 RPL32 MAS1 GGA3 RPS10 PFN1 PYGL ALDOAP2 SIM1 CTTN BNIP1 CSNK1G3 DSN1 DIDO1 JMJD6
SPATS2L ZBTB48 RGS17 HEATR3 GABARAPL2 KIR3DX1 POLH ATAD2B OR7C2 NUP85 PRUNE1 RPS13 TRGV5 ARF3 PAX2 RPL34 CASP7 RBM39 EIF4A3 NFATC4 RPS15A CA14 SLC16A7 PDE4D CRP
FBXO7 SFXN3 COX6B1 LOC729799 PHLPP2 RPL13A PDCD6IP BRCC3 FAM110D LEPROT RRN3P1 ZAP70 ETV4 IKZF4 MAZ FGD6 RNF40 CDC25A RINT1 STARD8 SPG11 MAP3K11 INSL4 ZSCAN32 SYNRG
TM9SF1 ALG12 UCKL1 RND1 ISYNA1 PRSS53 HNRNPA1 CRTAM CD5 POU6F1 PRDM4 STAG1 KRT37 PSMD11 RPL41 NIN ATMIN RPL6 KHDRBS1 PPCS FASTKD2 ARFGAP2 LZTR1 GAMT USP12
NKX6-1 DSTNP2 RNFT1 REST ZNF410 ITGA7 ADRB3 BAGE SLC52A2 HDAC7 NUP98 CAT RPL22 DDX11 CASKIN2 SERPINA10 PLSCR1 CPSF1 SKP1 ABCG4 PHTF2 KANK3 SRSF2 KCTD2 SEC61G
TSC22D2 HADHA APOBEC3F MTTP C6orf15 PCYT2 APPL2 CNGB3 RPS6 MRPL58 EIF4G2 RUSF1 RHO APOL6 SLC6A6 PLCB2 TAF2 FZR1 PTCD2 TWF1 MIIP GLI1 GAPVD1 SMUG1 CLIP1
PIGC OR1A1 TAS2R13 SARDH TMEM222 SNX29P2 METRN ORC2 ZP2 CCDC9 POU3F1 IQCE PPFIA2 LRP10 NR0B2 BMPR1B EFCAB14 COPA CENPA STK11 ANAPC1 CDK5R1 SGK2 SLC8A1 OCRL
ILK DNM1 HCG26 SH2B1 THADA COL4A1 RAMP3 TNFRSF21 ATP5PD HNF1B RAB3IL1 DHRS12 EGR3 MAPK3 DNAJA3 UGGT1 EXOSC4 PLEKHA8P1 CTRC SLC15A1 MOS LAG3 TNFRSF12A APBA1 OR1D2
ZSCAN26 H3-3B OGFOD2 RPS27A ANXA2P3 SZRD1 FNDC3A TRAPPC12 DHX29 SNRNP200 TK1 XBP1 UBA52 ATG4A PIK3C3 GLB1L AIRIM ERC2-IT1 GABRR1 ATP8B4 CHMP4A ABCC1 ANGPT1 AMELY SLC25A42
MTUS1 RPS29 TMCO1 SPATA2 DUSP4 ZNF250 POLR2K CCDC30 FANCC HUS1 ACADVL CDC37L1 VAPB PAK1 SETMAR ORMDL2 CNPY2 ARPC5L SIRT4 ZNF783 AHCYL1 KEL PRP4K PPIA DMTN
